# NFKB2 (DataSet_01_261)

Organism: Homo sapiens
Source: KnockTF
Method: differential expression after knockdown or knockout of a transcription factor or cofactor; direction is not given

Most changed genes, in the source's order (500):
NFKB2, PRICKLE1, CSF2, ASPN, AICDA, PAMR1, TMPRSS3, CYP4F12, FAR2, POU6F2, STARD5, SNORA38B, HVCN1, TCAF2, PLA2G4F, CD209, PDGFRL, CCL22, DDIT4, PRKG2, ALCAM, KCNN1, SLC9A9, EFEMP1, TXNIP,
PHF19, SEMA7A, LTA, HEY1, BTBD16, CYP4X1, CDH1, MGST1, PPP2R5B, TNFRSF17, WIPI1, VASH2, FBXO32, FLVCR2, SPTB, MREG, APOD, INHBA, IKZF2, PLAU, SH2D4A, HBP1, KRT3, PCDH9, IER3,
INSIG2, ZBTB32, WWTR1, ERO1B, HMOX1, SMPX, IFI44, ANTXR2, FCHSD2, FN1, ATP6V0A4, IFI44L, CLEC17A, RARA, CCR4, PFKFB3, RXYLT1, ARG2, SLC6A13, TRIP10, CYRIA, BCL2L1, SLITRK6, PRDM1, WNT5A,
TM4SF18, GADD45B, TXNDC17, GBP2, PFKFB4, HLA-DRA, TRIM8, PPP1R15A, SPRY1, CXCR5, RGS14, CA9, GBX1, FAP, NCAM2, STK17B, TNFAIP6, TNF, DDIT3, AHNAK, CXCL10, FCGR2A, TNFAIP3, SERPINB8, CCDC51,
NFIX, ACADSB, KLHL6, PRKAB2, SYNPO2L, PDK1, TOX, DUSP2, CHL1, ZFP36, BCL3, ASPH, CARD6, RNU11, C17orf58, C4B, DGKH, PITPNC1, HEG1, JMY, PTK2, TNFSF9, ATP11C, TLN1, HERPUD1,
NOD2, GDPD3, PAG1, XAF1, MIR9-1, GALNT9, SAMD9L, ANKRD6, FMOD, UPK1A, ST3GAL1, CD5L, ARHGEF6, KCND3, DYNC2LI1, APOBEC3B, GPR132, ARRDC3, HK2, CRISPLD1, PTPRD, TMEM229B, ZMYM1, STAT5A, ACBD7,
BHLHE40, DNAH9, LSP1, BNIP3, ACVR1C, RRAGC, TMEM266, FAM162A, EPAS1, CEP15, IZUMO4, RASGRP4, TFDP2, NXPH3, RPS6KA5, HLA-DQA1, MKNK2, TNFRSF14, LORICRIN, HAPLN3, CD226, IFI30, KCNJ15, KLHL24, SLC37A1,
KSR2, QSOX1, CLK1, CST5, PTPN6, GRM5, GLIPR2, LRRTM3, EBI3, GPR160, UBASH3A, FABP5, NEO1, STK10, FCRL1, BMPR1B, NRN1, NEK6, GAB2, APOBEC3H, TULP2, CELF4, CSTA, BIRC2, NFKBID,
TBX20, PARP14, DENND3, OGFRL1, ANKRD7, CD80, FHOD1, P2RX7, AHCYL2, MFGE8, NR2F1, CAV1, TYK2, DNAJC15, TCF7, MAPK10, CITED1, VDR, SLC35F3, TRIM9, TMEM17, HSD17B12, AKTIP, CXCR3, CTH,
SYTL2, BHLHE41, SORCS1, CAT, MAP3K20, KMO, DTX3L, KLF10, STX2, PECAM1, MDN1, DAPK1, AMOT, LACTB, BCL2A1, TBC1D13, RNF24, ENTREP1, AKAP7, SEPTIN3, NTRK1, P2RX4, SH2D2A, UPK2, KIAA1671,
RNASE1, NR4A3, BAZ1A, CACNG3, JMJD6, NECTIN1, MYADM, GAS7, HSPA1B, FRRS1, TNFRSF8, PPP2R2B, BBOX1, CDC14A, LGMN, MBNL2, DKK2, GABBR1, RPGR, PARP9, SFTPA2, CXCR4, TPCN1, TSPAN7, NXPH4,
NOS2, MMP7, TPPP, HTRA2, DNAJB5, BAIAP2L1, PRKG1, SYTL3, ARHGAP29, TJP2, INHBE, MXI1, PTGR3, SLC27A2, FCER2, RAP1GAP, SWAP70, GSDMB, SPATA2, MTTP, SLC35C1, POFUT4, KCNMA1, IL12A, TFEC,
SPDYE7P, PTPRJ, H2AC17, PPP1R9B, AP4B1, PDE4D, MYO1G, GGTLC2, SPICE1, OR2L8, REL, PLAT, RHOF, EVI2B, H3C3, MCM10, GDF15, CYP4Z2P, ASXL1, PLXNC1, SERPINB3, GGT3P, VCL, CSF2RB, FBN1,
SEC11C, GAD1, RIMKLA, MIR216A, RNASE2, CLMN, SH3D19, PALM2AKAP2, FBXL13, JAKMIP1, CDYL2, RASL11A, HSD17B14, SNORA57, SLFN12L, PRKCD, HGSNAT, RNU6ATAC, DYNLT1, MED12L, MT1X, ARPP19, HYLS1, HSPA1L, ADGRE5,
DCAF8, IMMP1L, TRIM29, ANKZF1, ANG, CXCL11, RAPH1, TSPAN33, EPOP, CDC14B, LCP2, MAOA, PHTF1, CTBS, HLA-DRB1, LAT2, CIB2, FOXP2, PCMTD1, PTK2B, KCNJ2, GNG5, PTPDC1, ACTA2, GRK2,
SLC25A26, CFAP36, SPRR2B, CADPS, AFAP1, WDFY2, ISM1, C12orf76, EOMES, PLAAT4, APOBEC3G, SCPEP1, RGS9, HLA-DPB1, MRPL32, BCL6, DEPDC4, SPRED1, CTSB, INSR, PIM2, SH2D3C, NID2, GBP4, RCAN2,
BIRC3, RNF208, TMEM63C, ATP8B2, NKIRAS1, CXorf65, TUBB2A, SACM1L, SMPD1, ADM, NUAK2, DSE, FOXP1, RSPH1, SLC2A12, PDCD4, CST2, PDZK1, FSHR, PDE4B, GPR21, RAB21, GREB1L, TTLL6, H2AC12,
BNIP3L, PHLDA2, GBP5, RASA4, PCSK7, NFE2L3, LGALS17A, ARHGDIB, PDE5A, WASF2, CDKN1B, OR10G2, KIAA1958, CD200R1, TRAF1, SPAG4, CASP14, TNIP1, TRIM36, POU2F3, PPTC7, CLN3, P4HA1, FLI1, ZFP36L1,
SLFN5, HCK, USP54, LITAF, IRF6, WEE1, TAF1A, C8orf33, SNAPC1, TCF3, NRXN3, CD40, PLPP3, LRP4, RAB20, DEPP1, RAB9A, DHDH, IRF1, TGFB1, CLC, C1QTNF9, ZYG11A, TFRC, CITED2,
CEMIP2, CD27, LOC654342, SLC75A1, DUSP5, STPG4, CCNB2, PTGER4, NR1D2, MAP3K5, TRPV2, RAB38, FRMPD2, RFESD, GOLGA7B, ROMO1, ADORA2A, EPSTI1, TSPAN5, H3C1, GLIPR1, HLA-DMA, AQP10, PTPRR, MIR217
